Gene list: methazolamide-3474
Species: Homo sapiens
Database: Harmonizome dataset CMAP Signatures of Differentially Expressed Genes for Small Molecules
Set type: small molecule perturbation
Association: gene-small molecule associations by differential expression of gene following small molecule perturbation
Measurement: gene expression by microarray

Increased expression (100):
ABCG1, ACAD10, AK2, ALMS1, ALPK1, AP1S1, ARTN, ATP2A3, B9D2, BCL9, BCO1, CACNB2, CBL, CD82, CDC42EP2, CDK19, CFLAR, CHRM3, CYTH1, DCAF13, DUSP10, DVL2, EGFR, ENTPD4, ERCC4,
FBXL18, FOXP3, FRMD1, GAS7, GCNT1, GINS4, GLRX3, GNL3L, GYG2, HFE, HMOX1, HOXC10, HYI, IL6ST, IRS2, ITGB6, KCNN1, KRABD4, KRT17, KRT85, LDB1, LOC157562, MAN2A2, MARK2, MTARC2,
N4BP1, NACA2, NEAT1, NF1, NHERF2, NOL12, NR1I2, NTRK2, OLFML2A, PDCD4, PDIA2, PDLIM7, PHLDA1, PKNOX1, PLIN2, POMT2, PPP3R1, PSEN2, PSMB2, RASAL2, RER1, RGS12, RNF2, RPLP2, SAMD4A,
SCAND2P, SGPL1, SMARCD3, SPTBN1, SRCAP, SRPRA, ST3GAL2, STK11, SUZ12P1, SYNE3, TFAP4, TMC6, TMPRSS15, TRIM16, UTP14A, VPS13B, XRCC2, YIPF2, ZBTB22, ZCCHC4, ZNF202, ZNF350, ZNF41, ZNF652, ZNF79

Decreased expression (100):
ADGRE5, KCNF1, CDK3, SH2D4A, CNNM4, DGKE, IFT56, QTRT1, FKBP10, C5AR2, SLC12A8, CORT, KIAA0319L, MAP9, TUBA3C, TMC7, LY6G5C, PPT2, RPH3AL, RNF123, MBNL3, ARL15, MFAP2, GBP2, MAPKBP1,
KLHL21, SDF2, PMCH, SAV1, PTP4A3, BATF, SLC38A12, THRAP3, SEC22A, APOD, CDR2L, CHST10, SEMA4A, XAB2, CAMTA2, DSCAM, TOM1, STEEP1, EHD3, IGSF1, SERPINF1, MAB21L4, KCNK12, ZNF205, GARRE1,
GPRC5C, ELOVL4, ERCC5, ZKSCAN3, SEMA4D, DECR2, NT5C, COL9A2, MLLT11, KDM5C, ALOX12P2, CISH, ADM, MNX1, SPATA2L, LRRC61, NPIPB15, ZNF480, AHCYL2, TOP6BL, IFT81, MUL1, RWDD3, TRIM25, NEIL3,
DNM1, SLC41A3, CRY2, PARPBP, CCDC85C, LYRM9, PLA2G3, ZNF668, FAM169A, IRF1, CDK20, TMEM115, CYP1A1, HLA-J, CRLF1, TTBK2, PRR7, CTDP1, PRPH, WBP2, SREK1IP1, CD151, MAMLD1, CASZ1, LAMA5
